# CPC004 VCAP 6H-oxibendazole-10.0

Organism: Homo sapiens
Source: Enrichr library LINCS L1000 Chem Pert
Set type: genes differentially expressed after treatment with a drug or compound
Resource: https://clue.io/

Up-regulated or higher (24):
TFDP1 ZNF862 FEZ2 GATA3 AP3S2 KLHL26 ERLIN1 CREB3L1 DPM3 DENR DUSP10 HSPH1 MELK ADRB3 CEACAM1 EZH1 WDR26 APOE CDC27 ZNF821 CDHR1 DDX19A ATG9A CIB2

Down-regulated or lower (17):
CDKN2A, CACNB2, COMMD8, CLINT1, PPP2R5B, GMFB, ANGEL2, APOA1, CNOT7, FBLN2, ATP2A3, ATP6V0C, BRD3OS, CDC42BPA, AQP1, HUS1, ATP6V0E1
